Organism: Homo sapiens
Source: CM4AI KOLF21J CRISPRi Gene Perturbation Atlas, Harmonizome

Up-regulated genes (245):
NAA38, SPMIP9, ELAVL4, CACNA2D4, TOMM20L, ULBP3, PRRT1, TMEM151A, ZAR1, PLCZ1, PTGER3, AANAT, ZNF235, STOX2, ODAPH, FAM151A, TNFSF10, GNLY, SPACA3, OTOGL, ANKRD36, TAS2R40, GNB1L, ANO6, CYP7B1,
NWD1, LY96, BTK, RYR1, DNAH1, SSTR3, RIMBP2, MAMLD1, MEIG1, CCDC9B, TMEM74B, C20orf204, FITM1, CDH3, OR2A42, CTPS1, IFNE, TTLL13, SLC66A2, MAGED1, NCOR2, ASAH2, KCNA7, UBE2T, LRRC46,
UCMA, ITIH4, RPL27A, WFDC8, CAVIN4, CAPS, HCN2, OPTC, LRRC24, FAM216B, SLC38A3, GNGT2, STK25, CLXN, SELENOI, DOCK8, PLA2G4D, CACNA1F, EIF2B5, KHDC4, RPA4, TIMM23, GADL1, MRPS24, PHF24,
TMEM275, MKRN1, OR2A14, CEBPA, IFT22, OR56B4, ZC2HC1B, POC5, ASGR2, SHC2, SUSD2, SLC25A34, TTLL2, OVCH2, NEU4, C1QTNF12, GCNT3, SLC13A5, C1QTNF2, CYSRT1, CPEB2, CST4, GFY, DISP2, AAAS,
AMH, PHPT1, CATSPERT, ZNF471, FETUB, MAEL, LAD1, ST18, BRI3, NNMT, SYCP2, GJD3, CTXND1, KLK6, ARSA, CHIT1, HCRT, NPNT, OR13A1, APOBEC4, ITGBL1, NCR3, LOC124901449, SH3TC2, PITPNA,
RAD23A, FN3KRP, EME2, GPR78, MYL10, SFRP1, COL6A1, GATA5, UTP23, SOSTDC1, ENTPD3, CALY, MIER1, MTMR11, MRPL21, CATSPER3, ABCG8, AQP1, NELL1, CAPN9, SPEM2, ZNF835, PCDHB12, HLA-DQA1, C3AR1,
USF1, GLIPR1L2, RBPJ, OR4D1, RBP7, DEFB109B, LRTM2, STOM, AKAP10, CYP2J2, CCL15, SMCR8, CXCR4, CPLX4, GPRASP1, DNAJC10, RASL10B, HSPB6, MIMS1, ZIC3, CARMIL1, SVOP, CDK13, TEX11, NPIPA8,
CIMAP1D, C2CD4B, LOXL4, UBQLNL, PRELID1, CLUL1, C1QTNF9, IGFL4, BHLHE40, DDIT3, MCM3, RNFT1, SAA1, DGCR6, EVI2A, UNC45A, PARVG, ARX, DAPL1, LRRK2, MSMP, LDLRAD2, PKD2L1, UGT1A7, TARS3,
VWC2L, CD34, ANKRD31, CCSAP, CD69, GRIN3A, MC1R, MRGPRX3, DNAJB12, RENBP, SLAIN1, SCN4B, SST, CISD3, CHAD, CYP4Z1, IL2RG, POU4F1, CASS4, TRIM7, GBP4, TVP23B, FSCN2, SLC6A13, SLC52A1,
LMOD2, CFAP73, LRRN4, CROCC2, PRSS50, PDE6A, ERVV-2, PGLYRP1, TPRG1L, TDRD10, PTPRR, HRG, C1orf87, ARMC1, RGPD4, APOA1, SLC7A9, HEY1, SLC7A14, DNAAF19

Silenced gene: VCX3B
